LJP005 SKBR3 24H-geldanamycin-0.04
Homo sapiens, Enrichr library LINCS L1000 Chem Pert

Set type: genes differentially expressed after treatment with a drug or compound
Resource: https://clue.io/

Up-regulated or higher (46):
ACSM3, ANO1, BAG3, BEX3, C6orf62, CCNG1, CLDN10, CLEC11A, CRYZ, DNAJB1, DSP, ELF5, FNBP1, FXR1, GOLM1, GRAMD2B, GUCY1A1, HMGCS2, HSP90AA1, HSP90B1, HSPA6, HSPA8, HSPD1, KRT13, KRT18,
LY6E, MATN2, MPPED2, N4BP2L1, PDCD4, PLAGL1, PLCB4, PODXL, PTGER4, QPRT, REEP1, SLC26A2, SLC35A3, TBC1D8, TOB1, TOMM34, TPBG, TWF1, XBP1, ZBTB18, ZNF451

Down-regulated or lower (78):
ABCB6, ABCC3, ADIPOQ, AEBP1, AKR1B10, ALDH1A1, ALDH2, AMDHD2, C1orf116, CCL2, CD320, CD36, CDC25A, CILP, CLU, COL1A1, COL5A2, CSRP1, CSTA, CXCL8, CYB5A, DAD1, DHRS2, EMP1, FABP4,
FABP5, FABP7, FKBP11, FPR1, GJA1, GPRC5A, GPX3, HBB, HOPX, HTRA1, ID2, ID3, ID4, IER3, INHBB, KRT6B, LMCD1, LMO3, LRP10, MMD, MRPS16, NFKBIA, NNMT, NRN1, PAFAH1B3,
PI3, PNP, POLR3K, PRKCD, PRSS3, PYCR1, RBP4, REG1A, RELB, RGS13, RNASE1, SCARB1, SCD, SERPINA1, SERPINE1, SLC16A1, SLC7A11, SOX9, SPP1, SRM, TACSTD2, TCF4, TLR4, TM4SF1, TNFRSF12A,
TSPAN8, TUBA4A, ZFP36L2
